Gene list: Tadalafil_NCI-H23
Species: Homo sapiens
Database: Harmonizome dataset Tahoe Therapeutics Tahoe 100M Perturbation Atlas
Description: Tadalafil perturbation in NCI-H23 cell line (Tahoe Therapeutics)
Set type: drug perturbation
Association: gene-drug perturbation associations by differential expression of gene following drug perturbation
Measurement: gene expression by RNA-seq

Increased expression (100):
RAD51B, PRELID2, ZCCHC7, CCNL1, HSPA5, BBX, CAMTA1, USP34, ATXN1, UBE2H, RBM39, CSDE1, CEP192, HSP90AB1, KMT2C, TPM3, HELZ, UBR5, PREPL, XPO1, PPP6R3, PHF20, BIRC6, RERE, COPA,
RAB6A, KMT2E, KCNMA1, PDIA6, ENO1, KDM3A, EEF1A1, CDKAL1, GOLGA4, OGT, BABAM2, POLR2B, PHF21A, MDM2, TNPO3, PCM1, RNF38, MLLT10, CSNK1A1, NR6A1, UBA6, ZNF292, RSF1, WSB1, ERO1A,
FAM168A, RICTOR, LRPPRC, GBE1, ITCH, TBK1, PDS5B, PDIA4, VMP1, WWOX, CDK19, HNRNPU, NPM1, TFG, AP2B1, OGA, CUL3, UBE2E2, SMC4, PNISR, ANKRD36, THOC1, ZNF148, MED13L, ANKRD28,
TMEM165, PIAS2, SAMD4A, RBM33, FXR1, ANP32E, NOP58, NCKAP1, RLIM, PPFIBP1, GNAI3, SRP54, SBF2, MNAT1, BNIP3L, CDYL, PDE4D, SMAP1, JMJD1C, KCNQ5, CPNE8, GPBP1L1, PARD3, TMEM39A, CAND1

Decreased expression (100):
TFPI2, AKAP12, GAPDH, TXNRD1, VIM, OSMR, ACTG1, STC1, STAT1, YBX3, EGR1, GRAMD1B, PHLDB2, LOC102724023, ELL2, NFE2L2, NABP1, TM4SF1, ITGA2, KPNA4, SMURF2, EXT1, IGF1R, HERC4, DDX5,
TMSB10, PARP14, KLF6, SLC38A2, DNAH14, EIF2AK2, SEMA3C, PLSCR1, PHLDA1, HMGA2, CCND1, TPT1, RIMS2, RPLP1, BZW1, EGFR, EEF2, CAVIN1, TFPI, MCL1, PDLIM5, NRG1, RIGI, WNT2B, PDE10A,
NR4A2, HLA-B, RAB7A, PITPNC1, VDAC1, GNB1, RPL36A, HELZ2, POTEF, ZSWIM6, EIF4G3, IER3, MYL12A, CDK17, RACK1, TPI1, SNAP25, FHL2, MT2A, MARCHF4, MAP3K14, LOC112694756, NAP1L1, ATP11A, DUSP6,
YWHAB, OAS3, PMP22, GPHN, GOLM2, NR4A1, CD44, S100A6, NHS, S100A11, ATP1B3, IFI6, HIVEP2, TCIM, TMEM41B, DDAH1, B2M, IFIH1, STAU1, BICD1, ANXA2, KHDRBS1, CLDN1, TUBA1B, RBBP6
